Organism: Rattus norvegicus
Source: Enrichr library TG GATES 2020
Set type: genes differentially expressed in rat or human cells and tissues after a compound
Resource: https://toxico.nibiohn.go.jp/english/

Genes (139):
- Slc7a2 (solute carrier family 7 member 2)
- Mars1 (methionyl-tRNA synthetase 1)
- ZMIZ1OS1
- Ifrd1 (interferon-related developmental regulator 1)
- Gys2 (glycogen synthase 2)
- Il1r1 (interleukin 1 receptor type 1)
- Zfp451 (zinc finger protein 451)
- Mims2 (mitochondrial inner membrane scaffold 2)
- Cars1 (cysteinyl-tRNA synthetase 1)
- Spice1 (spindle and centriole associated protein 1)
- Popdc2 (popeye domain cAMP effector 2)
- Wasl (WASP like actin nucleation promoting factor)
- Plekhb2 (pleckstrin homology domain containing B2)
- Zfyve1 (zinc finger FYVE-type containing 1)
- Nupr1 (nuclear protein 1, transcriptional regulator)
- Spry2 (sprouty RTK signaling antagonist 2)
- Prelid2 (PRELI domain containing 2)
- Pdlim2 (PDZ and LIM domain 2)
- Fam107b (family with sequence similarity 107, member B)
- LOC102549726 (uncharacterized LOC102549726)
- Chac1 (ChaC glutathione-specific gamma-glutamylcyclotransferase 1)
- Asns (asparagine synthetase (glutamine-hydrolyzing))
- Tuba4a (tubulin, alpha 4A)
- Flcn (folliculin)
- Mpzl2 (myelin protein zero-like 2)
- Acly (ATP citrate lyase)
- Gdf15 (growth differentiation factor 15)
- Lepr (leptin receptor)
- Lrpprc (leucine-rich pentatricopeptide repeat containing)
- Gadd45g (growth arrest and DNA-damage-inducible, gamma)
- Ramac (RNA guanine-7 methyltransferase activating subunit)
- S100a8 (S100 calcium binding protein A8)
- Gls (glutaminase)
- Plekha1 (pleckstrin homology domain containing A1)
- Lrp3 (LDL receptor related protein 3)
- Fbxo33 (F-box protein 33)
- Pus7l (pseudouridine synthase 7 like)
- Bcar3 (BCAR3 adaptor protein, NSP family member)
- Got1 (glutamic-oxaloacetic transaminase 1)
- Golph3l (golgi phosphoprotein 3-like)
- Htra3 (HtrA serine peptidase 3)
- Meis2 (Meis homeobox 2)
- Tpm4 (tropomyosin 4)
- Ackr3 (atypical chemokine receptor 3)
- Pik3r1 (phosphoinositide-3-kinase regulatory subunit 1)
- Rab30 (RAB30, member RAS oncogene family)
- Gabarapl1 (GABA type A receptor associated protein like 1)
- Enpp5 (ectonucleotide pyrophosphatase/phosphodiesterase family member 5)
- Rragd (Ras-related GTP binding D)
- Adora1 (adenosine A1 receptor)
- Spag9 (sperm associated antigen 9)
- Vldlr (very low density lipoprotein receptor)
- Lratd2 (LRAT domain containing 2)
- Tsc22d2 (TSC22 domain family, member 2)
- Slc38a2 (solute carrier family 38, member 2)
- Tent5a (terminal nucleotidyltransferase 5A)
- Ivd (isovaleryl-CoA dehydrogenase)
- Otub2 (OTU deubiquitinase, ubiquitin aldehyde binding 2)
- Fasn (fatty acid synthase)
- Snx16 (sorting nexin 16)
- Gars1 (glycyl-tRNA synthetase 1)
- Gna12 (G protein subunit alpha 12)
- Slc3a2 (solute carrier family 3 member 2)
- Cstf3 (cleavage stimulation factor subunit 3)
- Nmnat3 (nicotinamide nucleotide adenylyltransferase 3)
- Pira2 (paired-Ig-like receptor A2)
- Pptc7 (protein phosphatase targeting COQ7)
- Myo7b (myosin VIIb)
- Sltm (SAFB-like, transcription modulator)
- Aldh1a1 (aldehyde dehydrogenase 1 family, member A1)
- Cavin2 (caveolae associated protein 2)
- Sigmar1 (sigma non-opioid intracellular receptor 1)
- Bdh2 (3-hydroxybutyrate dehydrogenase 2)
- Asl (argininosuccinate lyase)
- Lmcd1 (LIM and cysteine-rich domains 1)
- Hyou1 (hypoxia up-regulated 1)
- Igfbp3 (insulin-like growth factor binding protein 3)
- LOC100910973 (uncharacterized LOC100910973)
- Rnd3 (Rho family GTPase 3)
- Hps1 (HPS1, biogenesis of lysosomal organelles complex 3 subunit 1)
- Ppp1r26 (protein phosphatase 1, regulatory subunit 26)
- Rtn4rl2 (reticulon 4 receptor-like 2)
- Cpt1a (carnitine palmitoyltransferase 1A)
- Adgrf5 (adhesion G protein-coupled receptor F5)
- Irf1 (interferon regulatory factor 1)
- Slc25a25 (solute carrier family 25 member 25)
- Ppp1r15a (protein phosphatase 1, regulatory subunit 15A)
- Acer2 (alkaline ceramidase 2)
- Dram1 (DNA-damage regulated autophagy modulator 1)
- Phgdh (phosphoglycerate dehydrogenase)
- Gadd45b (growth arrest and DNA-damage-inducible, beta)
- Pcp4l1 (Purkinje cell protein 4-like 1)
- Myc (MYC proto-oncogene, bHLH transcription factor)
- Akap9 (A-kinase anchoring protein 9)
- S100a9 (S100 calcium binding protein A9)
- Hdc (histidine decarboxylase)
- Cited2 (Cbp/p300 interacting transactivator with ED-rich tail 2)
- Eeig2 (EEIG family member 2)
- Tollip (toll interacting protein)
- Cyp26b1 (cytochrome P450, family 26, subfamily b, polypeptide 1)
- Ccnb2 (cyclin B2)
- Uap1l1 (UDP-N-acetylglucosamine pyrophosphorylase 1 like 1)
- Ap1ar (adaptor-related protein complex 1 associated regulatory protein)
- Slc7a7 (solute carrier family 7 member 7)
- Plaat1 (phospholipase A and acyltransferase 1)
- Cyp8b1 (cytochrome P450 family 8 subfamily B member 1)
- Tubb4b (tubulin, beta 4B class IVb)
- Ifnar1 (interferon alpha and beta receptor subunit 1)
- Srgn (serglycin)
- Pla2g12a (phospholipase A2, group XIIA)
- Il13ra2 (interleukin 13 receptor subunit alpha 2)
- Grb10 (growth factor receptor bound protein 10)
- Adh1c (alcohol dehydrogenase 1C (class I), gamma polypeptide)
- Flvcr2 (FLVCR choline and putative heme transporter 2)
- Sun2 (Sad1 and UNC84 domain containing 2)
- Il1a (interleukin 1 alpha)
- Epb41 (erythrocyte membrane protein band 4.1)
- Plin3 (perilipin 3)
- Cavin3 (caveolae associated protein 3)
- Timp3 (TIMP metallopeptidase inhibitor 3)
- Acot2 (acyl-CoA thioesterase 2)
- Nhlrc2 (NHL repeat containing 2)
- Klf6 (KLF transcription factor 6)
- Nedd4l (NEDD4 like E3 ubiquitin protein ligase)
- Tom1l2 (target of myb1 like 2 membrane trafficking protein)
- Gck (glucokinase)
- Slc20a1 (solute carrier family 20 member 1)
- Mia3 (MIA SH3 domain ER export factor 3)
- Dst (dystonin)
- Nsdhl (NAD(P) dependent 3-beta-hydroxysteroid dehydrogenase NSDHL)
- Slc7a5 (solute carrier family 7 member 5)
- Dedd (death effector domain-containing)
- Parp14 (poly (ADP-ribose) polymerase family, member 14)
- Afmid (arylformamidase)
- Vsig10 (V-set and immunoglobulin domain containing 10)
- Slc6a9 (solute carrier family 6 member 9)
- Ppp2r5e (protein phosphatase 2 regulatory subunit B', epsilon)
- Hps4 (HPS4, biogenesis of lysosomal organelles complex 3 subunit 2)
- Maff (MAF bZIP transcription factor F)

Set: 9hr rotenone
